Set: GSE148321,GSE169423 2 V 3 PALMITIC ACID HUMAN
Species: Homo sapiens
Database: Enrichr library RummaGEO DrugPerturbations 2025
Study: GSE148321, GSE169423
Set type: genes differentially expressed after treatment with a drug or compound
Resource: https://rummageo.com/

Up-regulated or higher (119):
- AADAC (arylacetamide deacetylase)
- ABCA1 (ATP binding cassette subfamily A member 1)
- ACADVL (acyl-CoA dehydrogenase very long chain)
- ACE2 (angiotensin converting enzyme 2)
- ACP3 (acid phosphatase 3)
- ACSL1 (acyl-CoA synthetase long chain family member 1)
- ADAMTS17 (ADAM metallopeptidase with thrombospondin type 1 motif 17)
- ADAR (adenosine deaminase RNA specific)
- AFF1 (ALF transcription elongation factor 1)
- ANGPTL4 (angiopoietin like 4)
- AOPEP (aminopeptidase O (putative))
- APOL1 (apolipoprotein L1)
- APOL3 (apolipoprotein L3)
- ARHGAP24 (Rho GTPase activating protein 24)
- ARID5B (AT-rich interaction domain 5B)
- ATOH8 (atonal bHLH transcription factor 8)
- AUTS2 (activator of transcription and developmental regulator AUTS2)
- BTN3A3 (butyrophilin subfamily 3 member A3)
- C11orf52 (chromosome 11 open reading frame 52)
- C1R (complement C1r)
- C1RL (complement C1r subcomponent like)
- CD36 (CD36 molecule (CD36 blood group))
- CHD6 (chromodomain helicase DNA binding protein 6)
- COL4A5 (collagen type IV alpha 5 chain)
- CPT1A (carnitine palmitoyltransferase 1A)
- CXCL14 (C-X-C motif chemokine ligand 14)
- DDX60L (DExD/H-box 60 like)
- DENND1C (DENN domain containing 1C)
- DENND4C (DENN domain containing 4C)
- DLX2 (distal-less homeobox 2)
- DLX5 (distal-less homeobox 5)
- ECH1 (enoyl-CoA hydratase 1)
- EFNA5 (ephrin A5)
- EIF2AK2 (eukaryotic translation initiation factor 2 alpha kinase 2)
- ERBB3 (erb-b2 receptor tyrosine kinase 3)
- ETV7 (ETS variant transcription factor 7)
- FBXO32 (F-box protein 32)
- FOLR2 (folate receptor beta)
- FSTL4 (follistatin like 4)
- GBP1 (guanylate binding protein 1)
- GBP2 (guanylate binding protein 2)
- GPNMB (glycoprotein nmb)
- GRHL1 (grainyhead like transcription factor 1)
- HCAR2 (hydroxycarboxylic acid receptor 2)
- HCAR3 (hydroxycarboxylic acid receptor 3)
- HECA (HECA ribonucleoprotein granule regulator)
- HERC6 (HECT and RLD domain containing E3 ubiquitin protein ligase family member 6)
- HES2 (hes family bHLH transcription factor 2)
- HMGCS2 (3-hydroxy-3-methylglutaryl-CoA synthase 2)
- HSPB3 (heat shock protein family B (small) member 3)
- ID3 (inhibitor of DNA binding 3)
- IFI44 (interferon induced protein 44)
- IFIT1 (interferon induced protein with tetratricopeptide repeats 1)
- IFIT2 (interferon induced protein with tetratricopeptide repeats 2)
- IFIT3 (interferon induced protein with tetratricopeptide repeats 3)
- IGFBP3 (insulin like growth factor binding protein 3)
- IL22RA1 (interleukin 22 receptor subunit alpha 1)
- KLHL38 (kelch like family member 38)
- LMX1B (LIM homeobox transcription factor 1 beta)
- LTB4R (leukotriene B4 receptor)
- LY6D (lymphocyte antigen 6 family member D)
- LYST (lysosomal trafficking regulator)
- MAF (MAF bZIP transcription factor)
- MANBA (mannosidase beta)
- MATN2 (matrilin 2)
- MCC (MCC regulator of Wnt signaling pathway)
- MXRA5 (matrix remodeling associated 5)
- MYLIP (myosin regulatory light chain interacting protein)
- MYLK (myosin light chain kinase)
- N4BP1 (NEDD4 binding protein 1)
- NFIX (nuclear factor I X)
- OAS3 (2'-5'-oligoadenylate synthetase 3)
- P4HA2 (prolyl 4-hydroxylase subunit alpha 2)
- PAPLN (papilin, proteoglycan like sulfated glycoprotein)
- PARP12 (poly(ADP-ribose) polymerase family member 12)
- PARP14 (poly(ADP-ribose) polymerase family member 14)
- PARP9 (poly(ADP-ribose) polymerase family member 9)
- PBXIP1 (PBX homeobox interacting protein 1)
- PCDHB14 (protocadherin beta 14)
- PCSK6 (proprotein convertase subtilisin/kexin type 6)
- PDCD4 (programmed cell death 4)
- PDZD2 (PDZ domain containing 2)
- PLA2G4F (phospholipase A2 group IVF)
- PLA2R1 (phospholipase A2 receptor 1)
- PLAAT4 (phospholipase A and acyltransferase 4)
- PMP22 (peripheral myelin protein 22)
- PRICKLE2 (prickle planar cell polarity protein 2)
- PTPRZ1 (protein tyrosine phosphatase receptor type Z1)
- RAB12 (RAB12, member RAS oncogene family)
- RALGAPA2 (Ral GTPase activating protein catalytic subunit alpha 2)
- RCAN1 (regulator of calcineurin 1)
- SAMD9L (sterile alpha motif domain containing 9 like)
- SCPEP1 (serine carboxypeptidase 1)
- SEMA4D (semaphorin 4D)
- SEMA6D (semaphorin 6D)
- SH2D3C (SH2 domain containing 3C)
- SHFL (shiftless antiviral inhibitor of ribosomal frameshifting)
- SLC22A23 (solute carrier family 22 member 23)
- SMIM29 (small integral membrane protein 29)
- SMPD1 (sphingomyelin phosphodiesterase 1)
- SNX19 (sorting nexin 19)
- SORCS2 (sortilin related VPS10 domain containing receptor 2)
- SPSB1 (splA/ryanodine receptor domain and SOCS box containing 1)
- STAT2 (signal transducer and activator of transcription 2)
- TACC2 (transforming acidic coiled-coil containing protein 2)
- TAPBP (TAP binding protein)
- TDRD7 (tudor domain containing 7)
- TENT5A (terminal nucleotidyltransferase 5A)
- THEMIS2 (thymocyte selection associated family member 2)
- TNFSF10 (TNF superfamily member 10)
- TP53INP1 (tumor protein p53 inducible nuclear protein 1)
- TP53INP2 (tumor protein p53 inducible nuclear protein 2)
- TRANK1 (tetratricopeptide repeat and ankyrin repeat containing 1)
- TRIM21 (tripartite motif containing 21)
- TRIM5 (tripartite motif containing 5)
- TSHZ2 (teashirt zinc finger homeobox 2)
- VLDLR (very low density lipoprotein receptor)
- ZCCHC2 (zinc finger CCHC-type containing 2)
- ZNF703 (zinc finger protein 703)

Down-regulated or lower (89):
UCK2, BCS1L, CENPA, TMSB10, NT5E, SEC24D, RUMY4, ADISSP, DPP9, GNL2, SLC7A2, ANXA1, KIF2C, SCEL, GNL3, AGO2, POLR1G, MT2A, SNRPA, KRT80, IMPDH1, MISP, ABLIM3, FASTKD4, TRMT112,
TIMM50, C6orf52, LYAR, DMKN, CDKL1, PABPC4, VIM, GCAT, STAMBPL1, PPARG, PDCD11, UBE2S, FBN2, NRG1, NLE1, POLD1, LSM7, PKMYT1, NFYA, KCNN4, TROAP, DKC1, HMGA1, AXL, ACOD1,
URB1, KNSTRN, PHF19, PRMT1, NOC2L, KRT7, ACTN1, POLD2, PROCR, CDC20, IPO4, NOP16, ANKRD2, TEAD4, HJURP, FBXL18, CPNE1, PPP1R14B, TBCB, KIAA1549L, GART, ZBED2, ELP5, ACOT9, CCDC86,
SLC29A1, NCOA3, BAIAP2L2, IL12RB2, FSTL3, TRABD2A, RUMY2, PFN1, NOL6, FSCN1, ETV4, SHISAL1, PRR5L, PHC1
